Organism: Homo sapiens
Source: Harmonizome dataset Carcinogenome Chemical Perturbation Carcinogenicity Signatures
Set type: small molecule perturbation
Association: gene-small molecule perturbation associations by differential expression of gene following small molecule perturbation
Measurement: gene expression by L1000 assay

Increased expression (105):
PRKCQ, TBX2, GATA3, WIF1, CETN3, CNPY3, SLC37A4, TATDN2, C5, LAMC3, HBA1, HMGA2, AVPR1B, DUSP6, SLC43A1, APOM, TROAP, SCIN, HPD, KCNH4, ERN2, KLHL21, PZP, AMDHD2, VTN,
PLEKHJ1, MYC, PHKA1, BET1L, ADAMTS13, DENND2A, CHRNA2, MAP2K5, IHH, DLK2, SMAD9, MATN4, PRODH2, P3H2, DBH, SIM2, MMP26, SLC2A9, CHRND, POMT2, HYOU1, BRF1, EDA2R, ADAMTSL3, HAAO,
APOA1, ANGPT4, MATN1, APOA2, HDAC11, GPT, AHSG, SLC12A3, MYL3, MYF6, TAFAZZIN, LMO1, LHX5, PTH1R, MYOC, ITGA2, CACNA1F, CNPY3-GNMT, JPH2, SLC22A8, NGB, KCNC3, ADAMTSL2, LPAR3, DUSP9,
PAMR1, ZNF862, MAP3K10, RPL10L, HOXA10, TRMT61A, ARHGEF16, ZNF280B, PTCH2, MYOM2, FOXM1, SYDE1, SSTR1, BHMT, FUT5, SERPINF2, ZW10, ENO2, COG7, OSBP2, FAM169A, SLC13A2, ALDH1L1, LRP3, SEC61G,
SMG6, MRM1, AMH, PLCL1, HGFAC

Decreased expression (55):
MSMO1, S100A8, SLC2A6, SAMD9, FBXO7, INSIG1, CASP7, WASHC4, KCNK1, ANXA3, LOC124907782, SPRR2B, MAP1LC3B, ZKSCAN2, MLLT11, CDPF1, MINDY1, DBI, RTCB, CEBPZ, TRIM16, STAP2, PISD, PSMD5, GLRX,
SLC25A46, SQLE, CRNN, SEC22A, ELOVL6, E2F5, HECTD3, RAB9A, CREB1, HMGCR, POF1B, H2AC6, ZMPSTE24, ATG4A, DCUN1D1, TMEM135, CDK7, FOXO4, NSDHL, SLC35A1, RHOB, NOD1, HERPUD1, LDHB, LGALSL,
DDX10, DYNLT3, MVP, NIPSNAP1, LOC128966597

Set: CRCGN015_MCF10A_48H:G18
sirolimus 1.11 um perturbation at 48 h in MCF10A (Carcinogenome)
